CPC001 HA1E 24H-ginsenoside-rc-10.0
Homo sapiens, Enrichr library LINCS L1000 Chem Pert

Set type: genes differentially expressed after treatment with a drug or compound
Resource: https://clue.io/

Up-regulated or higher (69):
- ABAT (4-aminobutyrate aminotransferase)
- ABCA1 (ATP binding cassette subfamily A member 1)
- ABCB6 (ATP binding cassette subfamily B member 6 (LAN blood group))
- ACD (ACD shelterin complex subunit and telomerase recruitment factor)
- ADAMTS2 (ADAM metallopeptidase with thrombospondin type 1 motif 2)
- ADAP1 (ArfGAP with dual PH domains 1)
- AKR1C3 (aldo-keto reductase family 1 member C3)
- AMDHD2 (amidohydrolase domain containing 2)
- AP2S1 (adaptor related protein complex 2 subunit sigma 1)
- APEH (acylaminoacyl-peptide hydrolase)
- ATXN2L (ataxin 2 like)
- B3GALT1 (beta-1,3-galactosyltransferase 1)
- CAST (calpastatin)
- CBFA2T2 (CBFA2/RUNX1 partner transcriptional co-repressor 2)
- CBLL1 (Cbl proto-oncogene like 1)
- CCND2 (cyclin D2)
- CDC42 (cell division cycle 42)
- CEP76 (centrosomal protein 76)
- CPD (carboxypeptidase D)
- CRB1 (crumbs cell polarity complex component 1)
- CTNNAL1 (catenin alpha like 1)
- CYP2E1 (cytochrome P450 family 2 subfamily E member 1)
- DCSTAMP (dendrocyte expressed seven transmembrane protein)
- DYNLT3 (dynein light chain Tctex-type 3)
- FSD1 (fibronectin type III and SPRY domain containing 1)
- FUT9 (fucosyltransferase 9)
- GFUS (GDP-L-fucose synthase)
- GNB1 (G protein subunit beta 1)
- HMG20B (high mobility group 20B)
- HSPA13 (heat shock protein family A (Hsp70) member 13)
- HUNK (hormonally up-regulated Neu-associated kinase)
- HUS1 (HUS1 checkpoint clamp component)
- IDS (iduronate 2-sulfatase)
- IDUA (alpha-L-iduronidase)
- IER3 (immediate early response 3)
- IGHMBP2 (immunoglobulin mu DNA binding protein 2)
- IMPG1 (interphotoreceptor matrix proteoglycan 1)
- ITGA2B (integrin subunit alpha 2b)
- ITGB1BP1 (integrin subunit beta 1 binding protein 1)
- KDM4A (lysine demethylase 4A)
- KDM5B (lysine demethylase 5B)
- KRT31 (keratin 31)
- LAMP2 (lysosome associated membrane protein 2)
- LAP3 (leucine aminopeptidase 3)
- LIMCH1 (LIM and calponin homology domains 1)
- LOC100508797
- MOG (myelin oligodendrocyte glycoprotein)
- MYO1F (myosin IF)
- NR4A2 (nuclear receptor subfamily 4 group A member 2)
- NUDT9 (nudix hydrolase 9)
- P2RY13 (purinergic receptor P2Y13)
- PGRMC1 (progesterone receptor membrane component 1)
- PRPF18 (pre-mRNA processing factor 18)
- PSMD9 (proteasome 26S subunit, non-ATPase 9)
- PTMA (prothymosin alpha)
- RASL10A (RAS like family 10 member A)
- RBKS (ribokinase)
- RNF167 (ring finger protein 167)
- SEC61A2 (SEC61 translocon subunit alpha 2)
- SIGLEC8 (sialic acid binding Ig like lectin 8)
- SNTB2 (syntrophin beta 2)
- SPICE1 (spindle and centriole associated protein 1)
- SPIDR (scaffold protein involved in DNA repair)
- TCEAL4 (transcription elongation factor A like 4)
- UBR7 (ubiquitin protein ligase E3 component n-recognin 7)
- XBP1 (X-box binding protein 1)
- XRCC6 (X-ray repair cross complementing 6)
- YME1L1 (YME1 like 1 ATPase)
- ZNF407 (zinc finger protein 407)

Down-regulated or lower (62):
- CLDN7 (claudin 7)
- GULP1 (GULP PTB domain containing engulfment adaptor 1)
- NALF2 (NALCN channel auxiliary factor 2)
- BABAM2 (BRISC and BRCA1 A complex member 2)
- PRB1 (proline rich protein BstNI subfamily 1)
- NTRK2 (neurotrophic receptor tyrosine kinase 2)
- ARL3 (ARF like GTPase 3)
- DYRK1B (dual specificity tyrosine phosphorylation regulated kinase 1B)
- AP1S1 (adaptor related protein complex 1 subunit sigma 1)
- EIF1AX (eukaryotic translation initiation factor 1A X-linked)
- APC2 (APC regulator of Wnt signaling pathway 2)
- APRT (adenine phosphoribosyltransferase)
- CD55 (CD55 molecule (Cromer blood group))
- ZNHIT2 (zinc finger HIT-type containing 2)
- BBS10 (Bardet-Biedl syndrome 10)
- RALGDS (ral guanine nucleotide dissociation stimulator)
- ABCF3 (ATP binding cassette subfamily F member 3)
- CCDC40 (coiled-coil domain 40 molecular ruler complex subunit)
- REX1BD (required for excision 1-B domain containing)
- ST3GAL5 (ST3 beta-galactoside alpha-2,3-sialyltransferase 5)
- CREB3L1 (cAMP responsive element binding protein 3 like 1)
- B4GALT7 (beta-1,4-galactosyltransferase 7)
- B9D2 (B9 domain containing 2)
- CSPG4 (chondroitin sulfate proteoglycan 4)
- ATXN7L1 (ataxin 7 like 1)
- DSCR4 (Down syndrome critical region 4)
- EIF4ENIF1 (eukaryotic translation initiation factor 4E nuclear import factor 1)
- CD69 (CD69 molecule)
- ATP6V1E1 (ATPase H+ transporting V1 subunit E1)
- AP1S2 (adaptor related protein complex 1 subunit sigma 2)
- CSNK2A1 (casein kinase 2 alpha 1)
- CASP1 (caspase 1)
- LSM14A (LSM14A mRNA processing body assembly factor)
- AP1M2 (adaptor related protein complex 1 subunit mu 2)
- DHRS2 (dehydrogenase/reductase 2)
- JPT2 (Jupiter microtubule associated homolog 2)
- ARPP19 (cAMP regulated phosphoprotein 19)
- FAM163A (family with sequence similarity 163 member A)
- DICER1 (dicer 1, ribonuclease III)
- HSBP1 (heat shock factor binding protein 1)
- EVA1B (eva-1 homolog B)
- HPCAL4 (hippocalcin like 4)
- CD27 (CD27 molecule)
- ACRV1 (acrosomal vesicle protein 1)
- SGCB (sarcoglycan beta)
- FGFR2 (fibroblast growth factor receptor 2)
- DNAL4 (dynein axonemal light chain 4)
- MFNG (MFNG O-fucosylpeptide 3-beta-N-acetylglucosaminyltransferase)
- CCDC33 (coiled-coil domain containing 33)
- DLEC1 (DLEC1 cilia and flagella associated protein)
- EHD1 (EH domain containing 1)
- PRKAR1A (protein kinase cAMP-dependent type I regulatory subunit alpha)
- ZSCAN12 (zinc finger and SCAN domain containing 12)
- ZNHIT6 (zinc finger HIT-type containing 6)
- BMP7 (bone morphogenetic protein 7)
- DPT (dermatopontin)
- BEX4 (brain expressed X-linked 4)
- HNRNPA3 (heterogeneous nuclear ribonucleoprotein A3)
- CEACAM5 (CEA cell adhesion molecule 5)
- ZNHIT3 (zinc finger HIT-type containing 3)
- ZNF783 (zinc finger protein 783)
- AKR1C1 (aldo-keto reductase family 1 member C1)
